Set: Azapropazone
Species: Homo sapiens
Database: Enrichr library LINCS L1000 Chem Pert Consensus Sigs
Set type: genes differentially expressed after treatment with a drug or compound
Resource: https://maayanlab.cloud/sigcom-lincs/#/Download

Up-regulated or higher (246):
ABCA8, ACLY, ADAM23, ADH1B, ADIPOQ, AGA, AHNAK, AHR, AK5, AKAP12, AKR1C2, ALCAM, ALDH1A1, ALDH2, ANOS1, ANPEP, ANXA1, AP1S2, AQP9, ARHGAP29, ARHGEF6, ATF3, ATRX, AXL, AZGP1,
BBOF1, BCHE, BEX4, C7, CAPN3, CD1E, CD200, CD302, CD36, CDC42, CDK5R1, CEBPD, CES1, CFB, CHI3L1, CHI3L2, CHL1, CLDN10, CLDN8, CLEC4A, CLGN, CLIC5, CNPY3, CNTNAP2, COL1A1,
COL6A3, COPS7A, CPS1, CSF2RB, CST3, CTSH, CXCL12, CYBRD1, CYP27A1, DHRS2, DLC1, DMD, DMXL1, DNAH7, DOK5, DPYD, DRC9, DUSP10, ECI2, EDEM3, EGR3, ELOVL5, EMP2, ERBIN, ESYT1,
F7, F8, FABP4, FABP5, FAM171A1, FBXL5, FCER1A, FGF13, FGL2, FKBP1B, FLOT1, FMO3, FN1, FYB1, FZD6, G0S2, GATA3, GATM, GK, GNAS, GRAMD1C, GREB1, GSTO1, GTF2H5, GUCY1B1,
HEY1, HHAT, HINT1, HLA-DQA1, HOXB2, HOXC4, HOXC6, HSD11B1, IARS2, IFRD2, IQGAP2, IRS2, ITGA4, ITGAE, KDM5D, KLK11, LAMP3, LAMP5, LANCL1, LEF1, LEPR, LGALS2, LIMCH1, LPAR6, LPL,
LPXN, LTF, LY86, LY96, LYN, LZTFL1, MDFIC, MDK, MEIS2, MFAP3L, MLF1, MLPH, MOXD1, MPDZ, MPPED2, MRPL40, MRPS2, MSMB, MYBPC1, NDUFA1, NPY1R, NR2F1, NR2F2, NRP1, ODAM,
OPHN1, PALMD, PAN2, PCBP1, PDLIM3, PDLIM4, PEG3, PGC, PHF8, PIEZO2, PIP, PKIA, PLAAT4, PLAC8, PLBD1, PLCB1, PLCL1, PLP1, PLSCR1, PPP2CA, PRKCB, PRKCQ, PRP4K, PSD3, PTGER3,
QPCT, RAD54B, RARRES1, RASGRP1, RBMS1, RBP1, REEP1, RELN, RGCC, RGS1, RGS4, RNF167, RTN1, S100B, SCAMP1, SCD5, SCML1, SCUBE2, SERPINA1, SERPINA3, SERPINF1, SGK1, SH3BGRL, SHB, SKP1,
SLC1A1, SLC1A4, SLC25A11, SLC38A2, SLC4A4, SLC6A1, SOD2, SORL1, SOX11, SPAG16, SPCS1, ST3GAL6, STMN2, TARP, TBC1D31, TBC1D9, TCIM, TFPI, TGFBI, TGM2, THAP11, THBD, TMEM14B, TMEM230, TMEM254,
TMSB15A, TMX4, TNFSF10, TPPP3, TRIB2, TSPAN7, TSPAN8, TSPYL5, UBE2D3, UBL3, UBL5, UBQLN2, UGT2B28, VIM, VWA8, WNT5A, ZBTB18, ZFP36L1, ZFPM2, ZMYND11, ZNF32

Down-regulated or lower (247):
ABLIM1, ACBD3, ACKR3, AHDC1, AHSP, AIM2, ALAS2, APOC3, APOH, AREG, ASS1, ATP8B1, AZU1, B3GNT3, BCAM, BCL2L1, BCR, BLM, BMP2, BPGM, BTG1, CALB1, CAMK2N1, CANT1, CBX4,
CCDC47, CCN3, CCN5, CCND2, CD19, CD37, CD79B, CDH17, CDK2AP2, CEACAM1, CEACAM5, CEACAM6, CEACAM7, CFD, CGA, CHAC1, CLEC3B, CLIC3, CLIP2, CLTB, COL17A1, COMP, CPA3, CRELD2, CTBP2,
CTSE, CXCL3, CYP17A1, DDIT3, DEFA5, DLX5, DSG3, DTX4, DUOX2, E2F2, EAF2, ECM1, EDN3, EIF2AK3, EPB42, EPHB3, EXOSC4, F12, FABP1, FADS3, FBLN1, FBLN2, FBP1, FGFBP1, FKBP8,
GALNT3, GCNT3, GDF15, GGT1, GLDC, GNA11, GNPTAB, GOLIM4, GPRC5A, GPX2, GPX3, GRK2, GZMM, HBD, HEPH, HGD, HIP1R, HMG20B, HSPA6, ID1, IFI6, IFIT1, IFIT2, IFIT3, IGFBP6,
IL18, IL32, ISG20, ISYNA1, ITGA8, KANK1, KAZN, KCNJ15, KCNJ16, KCNQ2, KLHDC2, KPNA2, KRT14, KRT20, KRT6A, KRT81, LEFTY1, LGALS4, LGR4, LMO3, LPCAT1, LRRN3, LTBP1, MALL, MAMLD1,
MAP7, MCTP2, MERTK, MICAL2, MKNK1, MLC1, MMP10, MMP12, MMP2, MNT, MPZL2, MRPL28, MT1E, MT1F, MT1G, MT1H, MT1HL1, MT1X, MT2A, MUC2, MXRA5, MXRA7, NDRG1, NEDD9, NFASC,
NOL11, NRXN2, NT5E, NUP93, OLFM4, OSR2, PC, PCDH9, PCDHGA3, PCSK1N, PDCD10, PDCD6, PDGFD, PDZK1IP1, PF4, PGBD5, PHLDA2, PIP5K1B, PLA2G4A, PLEKHM1, PLTP, PON3, PPA1, PPBP, PPFIA1,
PRR5, PRR7, PSD4, RAB25, RASGRP2, RBM34, RBM38, REG1A, RFC2, RHOB, RHOF, RNF128, RNF19B, RPS26, RSAD2, RUBCN, S100A14, S100P, SAMD4A, SCARB1, SCRG1, SDC3, SDC4, SDF2L1, SEL1L3,
SELENOP, SERPINB1, SERPINB3, SERPINB5, SERPINH1, SH3YL1, SIRT3, SLC25A44, SLC2A5, SLC4A1, SLC4A2, SLC6A14, SLC6A8, SLC7A5, SOCS2, SPINK1, SPINK2, SPINT1, SPINT2, STK26, STX3, TENT4A, TENT5A, TFF3, TIMM9,
TMCC2, TMPRSS11E, TNFRSF21, TNFRSF4, TOB1, TRABD, TSPAN4, TXNDC9, UBE2G2, VGLL1, VIL1, VNN1, VPREB3, VTN, WASHC5, WFDC1, YY1AP1, ZNF160, ZNF395, ZNF430, ZNF611, ZNF721
